Organism: Homo sapiens
Source: Harmonizome dataset LINCS L1000 CMAP Signatures of Differentially Expressed Genes for Small Molecules
Set type: small molecule perturbation
Association: gene-small molecule associations by differential expression of gene following small molecule perturbation
Measurement: gene expression by L1000 assay

Increased expression (52):
- CADM1 (cell adhesion molecule 1)
- LPL (lipoprotein lipase)
- FABP4 (fatty acid binding protein 4)
- SESN1 (sestrin 1)
- MT1X (metallothionein 1X)
- MXI1 (MAX interactor 1, dimerization protein)
- ATF3 (activating transcription factor 3)
- JUN (Jun proto-oncogene, AP-1 transcription factor subunit)
- DDIT4 (DNA damage inducible transcript 4)
- TMT1A (thiol methyltransferase 1A)
- BNIP3 (BCL2 interacting protein 3)
- FOXO3 (forkhead box O3)
- SOD2 (superoxide dismutase 2)
- GPX3 (glutathione peroxidase 3)
- COL11A1 (collagen type XI alpha 1 chain)
- TIPARP (TCDD inducible poly(ADP-ribose) polymerase)
- CDKN1A (cyclin dependent kinase inhibitor 1A)
- RAP1GAP (RAP1 GTPase activating protein)
- IGF1R (insulin like growth factor 1 receptor)
- LRRC17 (leucine rich repeat containing 17)
- GFPT2 (glutamine--fructose-6-phosphate transaminase 2)
- GEM (GTP binding protein overexpressed in skeletal muscle)
- STK10 (serine/threonine kinase 10)
- FHL1 (four and a half LIM domains 1)
- PLOD2 (procollagen-lysine,2-oxoglutarate 5-dioxygenase 2)
- ADM (adrenomedullin)
- GADD45A (growth arrest and DNA damage inducible alpha)
- DPYSL3 (dihydropyrimidinase like 3)
- ARG2 (arginase 2)
- SRPX (sushi repeat containing protein X-linked)
- KLF6 (KLF transcription factor 6)
- KLF10 (KLF transcription factor 10)
- NFKBIA (NFKB inhibitor alpha)
- THBS2 (thrombospondin 2)
- HILPDA (hypoxia inducible lipid droplet associated)
- TNFSF4 (TNF superfamily member 4)
- HMOX1 (heme oxygenase 1)
- EEF1D (eukaryotic translation elongation factor 1 delta)
- CRYAB (crystallin alpha B)
- TP53 (tumor protein p53)
- MAP1LC3B (microtubule associated protein 1 light chain 3 beta)
- RGS1 (regulator of G protein signaling 1)
- DDIT3 (DNA damage inducible transcript 3)
- BHLHE40 (basic helix-loop-helix family member e40)
- ALDOC (aldolase, fructose-bisphosphate C)
- GADD45B (growth arrest and DNA damage inducible beta)
- AK4 (adenylate kinase 4)
- SOX4 (SRY-box transcription factor 4)
- SPARC (secreted protein acidic and cysteine rich)
- MT1F (metallothionein 1F)
- PTX3 (pentraxin 3)
- ZBTB16 (zinc finger and BTB domain containing 16)

Decreased expression (34):
- 1060P11.3
- AMD1 (adenosylmethionine decarboxylase 1)
- AQP3 (aquaporin 3 (Gill blood group))
- CA12 (carbonic anhydrase 12)
- CDC25A (cell division cycle 25A)
- CLCA2 (chloride channel accessory 2)
- FASTKD5 (FASTK mitochondrial RNA regulator 5)
- GALNT3 (polypeptide N-acetylgalactosaminyltransferase 3)
- HOPX (HOP homeobox)
- IMPA2 (inositol monophosphatase 2)
- KRT6A (keratin 6A)
- LEF1 (lymphoid enhancer binding factor 1)
- LMO2 (LIM domain only 2)
- LYZ (lysozyme)
- MAP7 (microtubule associated protein 7)
- NT5DC2 (5'-nucleotidase domain containing 2)
- PI3 (peptidase inhibitor 3)
- PLA2G7 (phospholipase A2 group VII)
- RAB25 (RAB25, member RAS oncogene family)
- RRM2 (ribonucleotide reductase regulatory subunit M2)
- S100A12 (S100 calcium binding protein A12)
- S100A8 (S100 calcium binding protein A8)
- S100A9 (S100 calcium binding protein A9)
- SERPINB3 (serpin family B member 3)
- SLC1A1 (solute carrier family 1 member 1)
- SPRR1A (small proline rich protein 1A)
- SPRR1B (small proline rich protein 1B)
- TACSTD2 (tumor associated calcium signal transducer 2)
- TFF1 (trefoil factor 1)
- TM4SF1 (transmembrane 4 L six family member 1)
- TPD52L1 (TPD52 like 1)
- TRIB2 (tribbles pseudokinase 2)
- WSB2 (WD repeat and SOCS box containing 2)
- XBP1 (X-box binding protein 1)

Set: BRD-A24021119_NCGC00183696-01_MCF7_24.0_h_10.0_um
